Silenced gene: ZPR1
Species: Homo sapiens
Database: CM4AI KOLF21J CRISPRi Gene Perturbation Atlas, Harmonizome

Up-regulated genes (332):
A1BG, A1CF, A3GALT2, ABCC9, ABCG5, ABLIM3, ACAP3, ACKR4, ACTR1A, ADAM15, ADAM32, ADAP2, ADM5, AGAP1, AIFM1, ANGPTL5, ARHGAP27, ARHGDIG, ARHGEF9, ARL14EPL, ARPC3, ARSI, ART3, ASCL5, ASDURF,
ATP5MGL, ATPAF2, AUNIP, AZIN2, BARX1, BBS12, BHLHE41, BPIFC, BRINP2, BTBD9, C11orf96, C12orf56, C1QTNF2, C2CD4D, C6orf47, CALM1, CAP2, CAPN3, CARD6, CARMIL2, CASQ1, CCDC106, CCDC196, CCDC200, CCDC9B,
CCNJL, CD200R1L, CD5, CD80, CDH10, CDH17, CDHR2, CDK17, CDSN, CERCAM, CLDN10, CLEC2L, CNTF, COL6A3, COPS7B, CRH, CRYBA4, CYP1B1, CYP27B1, DAND5, DCST2, DDX42, DDX43, DGAT2, DIO1,
DNAAF3, DNASE1, DOK7, DRD4, DTNB, DUSP18, DUSP29, EBF3, EFNA1, EHD2, ELAVL1, ELFN1, ENDOD1, ERAS, ERICH6B, ESRP2, FAM178B, FAM3B, FAM43A, FAM47E, FCRL5, FGF9, FIBIN, FOXP4, FREY1,
GARIN2, GEM, GGT7, GJB5, GJD3, GMPPA, GPR18, GRIN3B, GSTM2, GTF2E1, H1-1, HAUS8, HCK, HECW1, HES2, HES3, HEY1, HHAT, HMX2, HNMT, HS3ST3A1, HSPB8, HTR1A, HTR1E, HVCN1,
IDUA, IKZF5, IL23A, INPP5E, IST1, ITGA10, ITGBL1, ITIH2, KIAA1755, KLB, KLHL31, KLHL7, KPNA7, LANCL3, LBHD1, LCN12, LRFN4, LRRC36, LRRC46, LRRC56, MAGED4, MED20, MEFV, MEGF10-DT, MREG,
MROH7, MS4A12, MS4A5, MSX1, MSX2, MTMR1, MTUS1, MYO1D, MYO1H, NAALADL2, NBPF10, NCMAP, NDP, NECTIN2, NEURL1, NEURL2, NFS1, NKD1, NKPD1, NME5, NOS1AP, NPSR1, NUDT18, NUTM2D, NWD1,
OR2A1, OR2F1, OR3A2, P2RX4, PALS2, PARD6B, PARP10, PCDHB13, PCDHGA1, PDE11A, PEAK3, PELI3, PGBD2, PHF6, PIGG, PIGX, PIKFYVE, PITX2, PLEKHA4, PLEKHA7, PLIN4, PNMA6A, POMZP3, PPP1R37, PRDM15,
PRELP, PRNP, PROM2, PRP4K, PRRT3, PRSS50, PSG8, PTGES2, PTPRN, PWWP2B, PZP, RAB19, RAB44, RAD54L, RADX, RALGAPB, RAMACL, RBM15, RDH16, RFLNB, RGS2, RHEX, RNF2, RNF222, RNF44,
RNFT1, RPL21, RPL23, RPL32, RPL34, RPUSD3, RRM2, RSPH10B2, RTN1, S100A14, SACM1L, SAP25, SAPCD2, SCARF1, SCD5, SCNN1G, SEMA3D, SEMA4G, SENP6, SEPTIN9, SERP1, SERPINA12, SERPINA6, SFTPD, SIAH3,
SLC13A3, SLC16A8, SLC2A7, SLC35D3, SLC5A5, SLC6A11, SLC7A10, SLC7A5, SMAD1, SMKR1, SMLR1, SMU1, SOAT1, SORT1, SP100, SPAG4, SPATA21, SPINK1, SPINT4, SPTB, SPTBN4, SSC5D, SSR2, ST14, STK35,
STRBP, STX2, SV2B, SYT10, SYT17, THRB, TLE6, TMC3, TMEM121, TMEM151A, TMEM164, TMEM236, TMEM255A, TMPRSS11E, TMX3, TNFRSF6B, TNFSF11, TNIP2, TNNC2, TNS2, TOGARAM2, TOP2B, TRAPPC14, TREH, TRIM15,
TRPA1, TRPM6, TSPAN16, TSPAN31, TUBA8, UNC93A, UPB1, VPS18, WDR6, WFDC10B, WNK4, WNT4, WWP2, ZC3H11A, ZDHHC11B, ZIC1, ZIC4, ZNF114, ZNF184, ZNF214, ZNF277, ZNF486, ZNF561, ZNF584, ZNF593OS,
ZNF600, ZNF610, ZNF624, ZNF672, ZNF71, ZNF843, ZNF862
